Set: PNU-0251126-7388
Species: Homo sapiens
Database: Harmonizome dataset CMAP Signatures of Differentially Expressed Genes for Small Molecules
Set type: small molecule perturbation
Association: gene-small molecule associations by differential expression of gene following small molecule perturbation
Measurement: gene expression by microarray

Increased expression (99):
- ABCA7 (ATP binding cassette subfamily A member 7)
- ABCB6 (ATP binding cassette subfamily B member 6 (LAN blood group))
- ACADS (acyl-CoA dehydrogenase short chain)
- ALDH3A1 (aldehyde dehydrogenase 3 family member A1)
- AP1S1 (adaptor related protein complex 1 subunit sigma 1)
- ARHGAP35 (Rho GTPase activating protein 35)
- ARHGEF10L (Rho guanine nucleotide exchange factor 10 like)
- ARSB (arylsulfatase B)
- ASTN2 (astrotactin 2)
- ATAD5 (ATPase family AAA domain containing 5)
- ATP10A (ATPase phospholipid transporting 10A (putative))
- C9orf40 (chromosome 9 open reading frame 40)
- CALML4 (calmodulin like 4)
- CASS4 (Cas scaffold protein family member 4)
- CCDC198 (coiled-coil domain containing 198)
- CD33 (CD33 molecule)
- CDC42BPA (CDC42 binding protein kinase alpha)
- CDKN1C (cyclin dependent kinase inhibitor 1C)
- CEACAM3 (CEA cell adhesion molecule 3)
- CES2 (carboxylesterase 2)
- CLDN11 (claudin 11)
- DDR1-DT (DDR1 divergent transcript)
- DENND2A (DENN domain containing 2A)
- DPP4 (dipeptidyl peptidase 4)
- EED (embryonic ectoderm development)
- EMID1 (EMI domain containing 1)
- ERMAP (erythroblast membrane associated protein (Scianna blood group))
- ESRRG (estrogen related receptor gamma)
- ETV5 (ETS variant transcription factor 5)
- EXOG (exo/endonuclease G)
- FARP2 (FERM, ARH/RhoGEF and pleckstrin domain protein 2)
- FOXN3 (forkhead box N3)
- GLRB (glycine receptor beta)
- GNG3 (G protein subunit gamma 3)
- GPR137 (G protein-coupled receptor 137)
- GTPBP1 (GTP binding protein 1)
- HLCS (holocarboxylase synthetase)
- HOXA4 (homeobox A4)
- HOXC4 (homeobox C4)
- IFT54 (intraflagellar transport 54)
- IL17RA (interleukin 17 receptor A)
- IL36RN (interleukin 36 receptor antagonist)
- ING4 (inhibitor of growth family member 4)
- IQSEC2 (IQ motif and Sec7 domain ArfGEF 2)
- KAZN (kazrin, periplakin interacting protein)
- KHDRBS1 (KH RNA binding domain containing, signal transduction associated 1)
- KLF4 (KLF transcription factor 4)
- KMT5A (lysine methyltransferase 5A)
- KRT6B (keratin 6B)
- LIMD2 (LIM domain containing 2)
- ME3 (malic enzyme 3)
- MIIP (migration and invasion inhibitory protein)
- MUC3A (mucin 3A, cell surface associated)
- NAA80 (N-alpha-acetyltransferase 80, NatH catalytic subunit)
- NAIP (NLR family apoptosis inhibitory protein)
- NDOR1 (NADPH dependent diflavin oxidoreductase 1)
- NDUFB7 (NADH:ubiquinone oxidoreductase subunit B7)
- PAK6 (p21 (RAC1) activated kinase 6)
- PCOLCE (procollagen C-endopeptidase enhancer)
- PDZK1 (PDZ domain containing 1)
- PER3 (period circadian regulator 3)
- PGM5 (phosphoglucomutase 5)
- PIP5K1A (phosphatidylinositol-4-phosphate 5-kinase type 1 alpha)
- PRKACG (protein kinase cAMP-activated catalytic subunit gamma)
- PRKAR2A (protein kinase cAMP-dependent type II regulatory subunit alpha)
- RECK (reversion inducing cysteine rich protein with kazal motifs)
- RETREG1 (reticulophagy regulator 1)
- RNGTT (RNA guanylyltransferase and 5'-phosphatase)
- RUSC2 (RUN and SH3 domain containing 2)
- SEC14L2 (SEC14 like lipid binding 2)
- SEL1L (SEL1L adaptor subunit of SYVN1 ubiquitin ligase)
- SEMA3B (semaphorin 3B)
- SENP5 (SUMO specific peptidase 5)
- SHISAL1 (shisa like 1)
- SHMT1 (serine hydroxymethyltransferase 1)
- SIGLEC8 (sialic acid binding Ig like lectin 8)
- SLC12A4 (solute carrier family 12 member 4)
- SLC16A4 (solute carrier family 16 member 4)
- SPTLC2 (serine palmitoyltransferase long chain base subunit 2)
- SYNGR1 (synaptogyrin 1)
- TAOK2 (TAO kinase 2)
- TAOK3 (TAO kinase 3)
- TBCD (tubulin folding cofactor D)
- TBX1 (T-box transcription factor 1)
- TK2 (thymidine kinase 2)
- TMEM242 (transmembrane protein 242)
- TMEM70 (transmembrane protein 70)
- TNFAIP3 (TNF alpha induced protein 3)
- TRAF2 (TNF receptor associated factor 2)
- TSNAXIP1 (translin associated factor X interacting protein 1)
- TTLL4 (tubulin tyrosine ligase like 4)
- UBE3B (ubiquitin protein ligase E3B)
- WHRN (whirlin)
- WIPF1 (WAS/WASL interacting protein family member 1)
- XRCC4 (X-ray repair cross complementing 4)
- ZNF197 (zinc finger protein 197)
- ZNF276 (zinc finger protein 276)
- ZNF428 (zinc finger protein 428)
- ZNF606 (zinc finger protein 606)

Decreased expression (99):
ADGRF1 APH1B ARHGEF26 ATF7IP2 BAK1 BDNF BIRC3 BORA C1orf159 C1QTNF1 CABYR CAPN5 CARD8 CCNB1 CDK3 CDK5RAP2 CDON CENPE CEP112 CFAP44 CKS2 CLDN15 CLEC10A COLGALT2 CRISPLD2
DEF6 DEPDC1 DHRS3 DLEU2 ECM1 ELP6 EML4 EN2 ENTPD5 EVPL F3 FAIM FAM13B FLCN FLRT3 FUT4 GAREM1 GLDC H2AC11 H2AC14 H2BC4 HMMR INPP5K INPPL1 IPO8
IRF9 KCNN4 KCTD15 KIF14 KIF16B KIF18A KIF20A LNPEP LOC730101 LRRC61 MEIS1 MGC12488 MOCS3 MTERF4 MYO1D NDE1 NT5M OTUB2 PLCD1 PLEKHM2 PLK1 PSRC1 PTGS2 RASSF8 RIGI
RIN1 RPGR RUNX1-IT1 S100A3 SCAMP5 SCARA3 SEC61A2 SLC37A1 SPC25 SPEG SPRY2 SPTLC3 TEP1 TIMM50 TIPARP TMEM212 TMEM51 TRAF6 TRIM52 URM1 USP5 ZNF586 ZNF668 ZNF675
